# phenazopyridine

Organism: Homo sapiens
Source: DSigDB
Evidence: expression signature from Connectivity Map microarrays

Down in HL60 cells (1):
- CYP1B1 (cytochrome P450 family 1 subfamily B member 1)

Up in MCF7 cells (5):
- INSIG1 (insulin induced gene 1)
- DDIT4 (DNA damage inducible transcript 4)
- CYP1A1 (cytochrome P450 family 1 subfamily A member 1)
- LPIN1 (lipin 1)
- GDF15 (growth differentiation factor 15)

Down in PC3 cells (1):
CYP1B1

Up in PC3 cells (6):
FLCN, GEM, HMOX1, INSIG1, KLHL24, ZNF165
